Gene set: CRCGN014_HEPG2_3H:H07
Species: Homo sapiens
Database: Harmonizome dataset Carcinogenome Chemical Perturbation Carcinogenicity Signatures
Description: BRD-K88965984 40.0 um perturbation at 3 h in HEPG2 (Carcinogenome)
Set type: small molecule perturbation
Association: gene-small molecule perturbation associations by differential expression of gene following small molecule perturbation
Measurement: gene expression by L1000 assay

Increased expression (41):
- MAP7 (microtubule associated protein 7)
- UBQLN2 (ubiquilin 2)
- TIAM1 (TIAM Rac1 associated GEF 1)
- PPARG (peroxisome proliferator activated receptor gamma)
- KCNK1 (potassium two pore domain channel subfamily K member 1)
- STIMATE (STIM activating enhancer)
- DCUN1D4 (defective in cullin neddylation 1 domain containing 4)
- C2CD2 (C2 calcium dependent domain containing 2)
- CHMP6 (charged multivesicular body protein 6)
- CARMIL1 (capping protein regulator and myosin 1 linker 1)
- SNAP25 (synaptosome associated protein 25)
- ABCC5 (ATP binding cassette subfamily C member 5)
- IKZF1 (IKAROS family zinc finger 1)
- CXCL2 (C-X-C motif chemokine ligand 2)
- ST3GAL5 (ST3 beta-galactoside alpha-2,3-sialyltransferase 5)
- GPER1 (G protein-coupled estrogen receptor 1)
- CCNF (cyclin F)
- AMDHD2 (amidohydrolase domain containing 2)
- INPP4B (inositol polyphosphate-4-phosphatase type II B)
- DYRK3 (dual specificity tyrosine phosphorylation regulated kinase 3)
- GSTZ1 (glutathione S-transferase zeta 1)
- ADGRE5 (adhesion G protein-coupled receptor E5)
- MAMLD1 (mastermind like domain containing 1)
- HOXA10 (homeobox A10)
- FZD7 (frizzled class receptor 7)
- BACE2 (beta-secretase 2)
- CIAO3 (cytosolic iron-sulfur assembly component 3)
- VAV3 (vav guanine nucleotide exchange factor 3)
- MLLT11 (MLLT11 transcription factor 7 cofactor)
- DDX42 (DEAD-box helicase 42)
- DENND2D (DENN domain containing 2D)
- GPATCH8 (G-patch domain containing 8)
- ILK (integrin linked kinase)
- SLC75A1 (solute carrier family 75 member 1)
- HYOU1 (hypoxia up-regulated 1)
- STXBP1 (syntaxin binding protein 1)
- PAF1 (PAF1 component of Paf1/RNA polymerase II complex)
- LCN2 (lipocalin 2)
- EPHA3 (EPH receptor A3)
- LIPC (lipase C, hepatic type)
- LPAR2 (lysophosphatidic acid receptor 2)

Decreased expression (27):
- IARS2 (isoleucyl-tRNA synthetase 2, mitochondrial)
- ZNF586 (zinc finger protein 586)
- ADI1 (acireductone dioxygenase 1)
- SLC7A5 (solute carrier family 7 member 5)
- DHRS7 (dehydrogenase/reductase 7)
- DCK (deoxycytidine kinase)
- BPHL (biphenyl hydrolase like)
- TRAPPC3 (trafficking protein particle complex subunit 3)
- ARID5B (AT-rich interaction domain 5B)
- HSD17B11 (hydroxysteroid 17-beta dehydrogenase 11)
- RALA (RAS like proto-oncogene A)
- LDHD (lactate dehydrogenase D)
- PKIG (cAMP-dependent protein kinase inhibitor gamma)
- TLR4 (toll like receptor 4)
- YTHDF1 (YTH N6-methyladenosine RNA binding protein F1)
- HMGCS1 (3-hydroxy-3-methylglutaryl-CoA synthase 1)
- RAPGEF4 (Rap guanine nucleotide exchange factor 4)
- SERPINB2 (serpin family B member 2)
- FOS (Fos proto-oncogene, AP-1 transcription factor subunit)
- RCE1 (Ras converting CAAX endopeptidase 1)
- IGF2R (insulin like growth factor 2 receptor)
- AIRIM (AFG2 interacting ribosome maturation factor)
- MAPK13 (mitogen-activated protein kinase 13)
- ARRB2 (arrestin beta 2)
- TBC1D31 (TBC1 domain family member 31)
- ZBTB39 (zinc finger and BTB domain containing 39)
- CCNJ (cyclin J)
